Organism: Homo sapiens
Source: Harmonizome dataset Tahoe Therapeutics Tahoe 100M Perturbation Atlas
Set type: drug perturbation
Association: gene-drug perturbation associations by differential expression of gene following drug perturbation
Measurement: gene expression by RNA-seq

Increased expression (100):
MYH9, DCBLD2, COL6A3, FN1, FNDC3B, SOD2, SMAD3, NAMPT, TRIO, PDE10A, ELL2, NAV2, VCL, DST, FRMD4A, ABCA1, BICC1, USP9X, MSN, EXT1, TNS3, IGFN1, ITGB1, MYOF, SPTBN1,
HIF1A, SMYD3, NAV1, AFDN, VCAN, PPARD, MACF1, FAM20C, ATXN1, HELZ, ETS1, TENT5A, GLIS3, EPAS1, EEF1A1, ZFAND3, SPAG9, PRELID2, ZBTB38, COL5A1, PLOD2, AHNAK, HIVEP2, BCAR3, ATP13A3,
QKI, SDK1, FLNA, VMP1, ZNF292, IMMP2L, LPP, PHLDB2, UBA6, RUNX1, PFKP, FNIP1, PPFIBP1, VEGFA, DENND5A, HUWE1, YWHAZ, SVIL, ANO6, RTN4, AGAP1, KDM6A, PITPNC1, IGF2R, ASAP1,
NIBAN2, NR3C1, STAG2, MKI67, TBC1D8, NHS, CLIC4, TRIP12, EPB41L2, KIF13A, SHB, ACTN1, KLF7, TANC2, ERBIN, TGM2, MICAL2, PRKDC, DYNC1H1, TBC1D5, CCNL1, IL6ST, OGT, TBL1XR1, COL7A1

Decreased expression (100):
VIM, HLA-B, GAPDH, FTL, MT2A, TMSB10, RPS12, TPT1, B2M, HLA-A, MARCKS, RPS8, RPS3, RPS6, RPL37A, SPARC, LDHA, EIF1, HSP90B1, RPL35A, ADM, NDRG1, RPL23, IER3, PTMA,
RPLP1, RPS13, RPL11, IFITM3, FTH1, NAP1L1, RPL9, RPL26, BTG1, ENO1, RACK1, PGK1, BASP1, RPL12, RPLP2, HSPA5, RPS19, ACTG1, RPS27A, RPL5, RPL36, RPL31, RPL37, RPS4X, RPS17,
RPL19, S100A9, IFI6, ZFP36L1, RPS24, SERPINE1, PLIN2, RPL13A, RPS10, RPS14, SQSTM1, RPS23, CALR, ENO2, HSP90AB1, LRRFIP1, PPP1R15A, RPLP0, HLA-E, LOC112694756, EGR1, RPL34, RPS21, MT1X, ATRX,
PNRC1, ATF4, RPL36A, IFITM1, EIF4A1, LOC102724023, SFTPA2, RPL28, RND3, RPL38, TCEAL9, RPL8, RPS2, RPS29, HMGA1, NACA, BNIP3, TMSB4X, RPL17-C18orf32, UBE2B, RPS27, RPL10A, SLC38A1, RPL35, CD63

Gene set: Baicalin_SNU-423
Baicalin perturbation in SNU-423 cell line (Tahoe Therapeutics)
